LJP006 HS578T 24H-GSK-2126458-10
Homo sapiens, Enrichr library LINCS L1000 Chem Pert

Set type: genes differentially expressed after treatment with a drug or compound
Resource: https://clue.io/

Up-regulated or higher (142):
- AGAP1 (ArfGAP with GTPase domain, ankyrin repeat and PH domain 1)
- AGTPBP1 (ATP/GTP binding carboxypeptidase 1)
- ALDH8A1 (aldehyde dehydrogenase 8 family member A1)
- AMIGO2 (adhesion molecule with Ig like domain 2)
- ANK3 (ankyrin 3)
- ANKRD10 (ankyrin repeat domain 10)
- ANKRD36B (ankyrin repeat domain 36B)
- AOC1 (amine oxidase copper containing 1)
- ARG1 (arginase 1)
- BCL11A (BCL11 transcription factor A)
- BLNK (B cell linker)
- BMP2 (bone morphogenetic protein 2)
- C5AR1 (complement C5a receptor 1)
- CADM1 (cell adhesion molecule 1)
- CD24 (CD24 molecule)
- CD9 (CD9 molecule)
- CDC25B (cell division cycle 25B)
- CDC42EP3 (CDC42 effector protein 3)
- CDK19 (cyclin dependent kinase 19)
- CDKN1A (cyclin dependent kinase inhibitor 1A)
- CEACAM1 (CEA cell adhesion molecule 1)
- CHI3L1 (chitinase 3 like 1)
- CLC (Charcot-Leyden crystal galectin)
- CLEC2B (C-type lectin domain family 2 member B)
- CLEC7A (C-type lectin domain containing 7A)
- COL9A2 (collagen type IX alpha 2 chain)
- COLEC11 (collectin subfamily member 11)
- CRABP1 (cellular retinoic acid binding protein 1)
- CREB1 (cAMP responsive element binding protein 1)
- CSGALNACT2 (chondroitin sulfate N-acetylgalactosaminyltransferase 2)
- CTSV (cathepsin V)
- CX3CL1 (C-X3-C motif chemokine ligand 1)
- DDR1 (discoidin domain receptor tyrosine kinase 1)
- DENND1B (DENN domain containing 1B)
- DNAJC6 (DnaJ heat shock protein family (Hsp40) member C6)
- DOCK4 (dedicator of cytokinesis 4)
- DOCK9 (dedicator of cytokinesis 9)
- DPP4 (dipeptidyl peptidase 4)
- DUSP6 (dual specificity phosphatase 6)
- EIF4A1 (eukaryotic translation initiation factor 4A1)
- ENC1 (ectodermal-neural cortex 1)
- EPB41L4B (erythrocyte membrane protein band 4.1 like 4B)
- ERBB4 (erb-b2 receptor tyrosine kinase 4)
- EVI2A (ecotropic viral integration site 2A)
- EZR (ezrin)
- F13A1 (coagulation factor XIII A chain)
- FCGR3B (Fc gamma receptor IIIb)
- FGFR2 (fibroblast growth factor receptor 2)
- FHOD3 (formin homology 2 domain containing 3)
- FOSB (FosB proto-oncogene, AP-1 transcription factor subunit)
- FZD5 (frizzled class receptor 5)
- G0S2 (G0/G1 switch 2)
- GAB2 (GRB2 associated binding protein 2)
- GLS (glutaminase)
- GNAI1 (G protein subunit alpha i1)
- GNLY (granulysin)
- GPNMB (glycoprotein nmb)
- GPR37 (G protein-coupled receptor 37)
- HGF (hepatocyte growth factor)
- HOXD1 (homeobox D1)
- HPGD (15-hydroxyprostaglandin dehydrogenase)
- HSPA2 (heat shock protein family A (Hsp70) member 2)
- IDS (iduronate 2-sulfatase)
- IER3 (immediate early response 3)
- IER5 (immediate early response 5)
- IFRD1 (interferon related developmental regulator 1)
- IL13RA2 (interleukin 13 receptor subunit alpha 2)
- IL1B (interleukin 1 beta)
- IL1R1 (interleukin 1 receptor type 1)
- JAG1 (jagged canonical Notch ligand 1)
- KDM7A (lysine demethylase 7A)
- KIF5C (kinesin family member 5C)
- KLHL21 (kelch like family member 21)
- LIF (LIF interleukin 6 family cytokine)
- LMO3 (LIM domain only 3)
- MAFF (MAF bZIP transcription factor F)
- MFAP3L (microfibril associated protein 3 like)
- MGLL (monoglyceride lipase)
- MIR22HG (MIR22 host gene)
- MMP1 (matrix metallopeptidase 1)
- MXRA7 (matrix remodeling associated 7)
- MYO1B (myosin IB)
- NAV2 (neuron navigator 2)
- NCK2 (NCK adaptor protein 2)
- NDRG1 (N-myc downstream regulated 1)
- NINJ2 (ninjurin 2)
- NINL (ninein like)
- NKG7 (natural killer cell granule protein 7)
- NMRK1 (nicotinamide riboside kinase 1)
- NPC1 (NPC intracellular cholesterol transporter 1)
- NPTX2 (neuronal pentraxin 2)
- NT5E (5'-nucleotidase ecto)
- OSBPL3 (oxysterol binding protein like 3)
- PALMD (palmdelphin)
- PCLO (piccolo presynaptic cytomatrix protein)
- PDE9A (phosphodiesterase 9A)
- PERP (p53 apoptosis effector related to PMP22)
- PGGHG (protein-glucosylgalactosylhydroxylysine glucosidase)
- PLLP (plasmolipin)
- PLXNA1 (plexin A1)
- PRG2 (proteoglycan 2, pro eosinophil major basic protein)
- PRKAR2B (protein kinase cAMP-dependent type II regulatory subunit beta)
- PSMF1 (proteasome inhibitor subunit 1)
- PTGS2 (prostaglandin-endoperoxide synthase 2)
- PTPRK (protein tyrosine phosphatase receptor type K)
- RALGDS (ral guanine nucleotide dissociation stimulator)
- RAPGEF5 (Rap guanine nucleotide exchange factor 5)
- RGCC (regulator of cell cycle)
- RGS10 (regulator of G protein signaling 10)
- RGS17 (regulator of G protein signaling 17)
- RSRP1 (arginine and serine rich protein 1)
- SAT1 (spermidine/spermine N1-acetyltransferase 1)
- SEMA3C (semaphorin 3C)
- SLC14A1 (solute carrier family 14 member 1 (Kidd blood group))
- SLC34A2 (solute carrier family 34 member 2)
- SLC38A1 (solute carrier family 38 member 1)
- SLC5A3 (solute carrier family 5 member 3)
- SLC6A8 (solute carrier family 6 member 8)
- SOD2 (superoxide dismutase 2)
- SOX4 (SRY-box transcription factor 4)
- SOX9 (SRY-box transcription factor 9)
- SRSF7 (serine and arginine rich splicing factor 7)
- ST18 (ST18 C2H2C-type zinc finger transcription factor)
- STAP2 (signal transducing adaptor family member 2)
- STX1A (syntaxin 1A)
- SULF1 (sulfatase 1)
- SYNJ2 (synaptojanin 2)
- SYNM (synemin)
- TFPI2 (tissue factor pathway inhibitor 2)
- TMEM63A (transmembrane protein 63A)
- TREM1 (triggering receptor expressed on myeloid cells 1)
- TRIB1 (tribbles pseudokinase 1)
- TRPS1 (transcriptional repressor GATA binding 1)
- TUT7 (terminal uridylyl transferase 7)
- VCAN (versican)
- VNN1 (vanin 1)
- VSIG4 (V-set and immunoglobulin domain containing 4)
- VTCN1 (V-set domain containing T cell activation inhibitor 1)
- XIST (X inactive specific transcript)
- YPEL5 (yippee like 5)
- ZNF195 (zinc finger protein 195)
- ZNF292 (zinc finger protein 292)

Down-regulated or lower (104):
- STAT1 (signal transducer and activator of transcription 1)
- B3GNT1
- EMC1 (ER membrane protein complex subunit 1)
- LSM4 (LSM4 homolog, U6 small nuclear RNA and mRNA degradation associated)
- IFIT1 (interferon induced protein with tetratricopeptide repeats 1)
- NR2F2 (nuclear receptor subfamily 2 group F member 2)
- TP53 (tumor protein p53)
- PITX1 (paired like homeodomain 1)
- ZBTB20 (zinc finger and BTB domain containing 20)
- MCM2 (minichromosome maintenance complex component 2)
- SFN (stratifin)
- AK2 (adenylate kinase 2)
- RPN2 (ribophorin II)
- ATP1B1 (ATPase Na+/K+ transporting subunit beta 1)
- PCNA (proliferating cell nuclear antigen)
- PON2 (paraoxonase 2)
- PGC (progastricsin)
- YWHAE (tyrosine 3-monooxygenase/tryptophan 5-monooxygenase activation protein epsilon)
- SLPI (secretory leukocyte peptidase inhibitor)
- NSF (N-ethylmaleimide sensitive factor, vesicle fusing ATPase)
- CBR3 (carbonyl reductase 3)
- PDLIM2 (PDZ and LIM domain 2)
- GAS1 (growth arrest specific 1)
- IGFBP5 (insulin like growth factor binding protein 5)
- SLC16A3 (solute carrier family 16 member 3)
- EMP3 (epithelial membrane protein 3 (MAM blood group))
- TENT5A (terminal nucleotidyltransferase 5A)
- ERAP2 (endoplasmic reticulum aminopeptidase 2)
- EIF5A (eukaryotic translation initiation factor 5A)
- PDGFD (platelet derived growth factor D)
- NREP (neuronal regeneration related protein)
- TFF1 (trefoil factor 1)
- AGT (angiotensinogen)
- MX1 (MX dynamin like GTPase 1)
- IARS1 (isoleucyl-tRNA synthetase 1)
- ALDH3A1 (aldehyde dehydrogenase 3 family member A1)
- MTHFD2 (methylenetetrahydrofolate dehydrogenase (NADP+ dependent) 2, methenyltetrahydrofolate cyclohydrolase)
- TMEM255A (transmembrane protein 255A)
- CLU (clusterin)
- LAPTM4B (lysosomal protein transmembrane 4 beta)
- HLA-B (major histocompatibility complex, class I, B)
- PHGDH (phosphoglycerate dehydrogenase)
- BST2 (bone marrow stromal cell antigen 2)
- GSTM3 (glutathione S-transferase mu 3)
- IGKC (immunoglobulin kappa constant)
- IGKV4-1 (immunoglobulin kappa variable 4-1)
- PLOD2 (procollagen-lysine,2-oxoglutarate 5-dioxygenase 2)
- PBX1 (PBX homeobox 1)
- LAMP1 (lysosome associated membrane protein 1)
- PLAC8 (placenta associated 8)
- PGD (phosphogluconate dehydrogenase)
- CD40 (CD40 molecule)
- DUSP22 (dual specificity phosphatase 22)
- BNIP3 (BCL2 interacting protein 3)
- DHCR24 (24-dehydrocholesterol reductase)
- PRKCA (protein kinase C alpha)
- LAMC1 (laminin subunit gamma 1)
- FIS1 (fission, mitochondrial 1)
- DTL (denticleless E3 ubiquitin protein ligase adapter)
- AKR1B10 (aldo-keto reductase family 1 member B10)
- MYCBP (MYC binding protein)
- MGST2 (microsomal glutathione S-transferase 2)
- EIF4EBP1 (eukaryotic translation initiation factor 4E binding protein 1)
- PBK (PDZ binding kinase)
- ISG15 (ISG15 ubiquitin like modifier)
- YARS1 (tyrosyl-tRNA synthetase 1)
- VGLL4 (vestigial like family member 4)
- GBP1 (guanylate binding protein 1)
- COL5A1 (collagen type V alpha 1 chain)
- ATP5MC1 (ATP synthase membrane subunit c locus 1)
- ICMT (isoprenylcysteine carboxyl methyltransferase)
- PDGFRL (platelet derived growth factor receptor like)
- CDKN2C (cyclin dependent kinase inhibitor 2C)
- DDIT4 (DNA damage inducible transcript 4)
- TMT1A (thiol methyltransferase 1A)
- NME4 (NME/NM23 nucleoside diphosphate kinase 4)
- LEF1 (lymphoid enhancer binding factor 1)
- PCCB (propionyl-CoA carboxylase subunit beta)
- ECI2 (enoyl-CoA delta isomerase 2)
- JCHAIN (joining chain of multimeric IgA and IgM)
- OLFML3 (olfactomedin like 3)
- RFC2 (replication factor C subunit 2)
- PPIC (peptidylprolyl isomerase C)
- SERPINB3 (serpin family B member 3)
- PEX11A (peroxisomal biogenesis factor 11 alpha)
- IFI44L (interferon induced protein 44 like)
- P4HB (prolyl 4-hydroxylase subunit beta)
- NR2F6 (nuclear receptor subfamily 2 group F member 6)
- GINS2 (GINS complex subunit 2)
- CYB5A (cytochrome b5 type A)
- HMGCS1 (3-hydroxy-3-methylglutaryl-CoA synthase 1)
- ALCAM (activated leukocyte cell adhesion molecule)
- FAM162A (family with sequence similarity 162 member A)
- ALDH1A1 (aldehyde dehydrogenase 1 family member A1)
- SEC22B (SEC22 homolog B, vesicle trafficking protein)
- DDOST (dolichyl-diphosphooligosaccharide--protein glycosyltransferase non-catalytic subunit)
- AKR1C3 (aldo-keto reductase family 1 member C3)
- LBR (lamin B receptor)
- TYMS (thymidylate synthetase)
- PCLAF (PCNA clamp associated factor)
- SDF4 (stromal cell derived factor 4)
- MATN2 (matrilin 2)
- DUT (deoxyuridine triphosphatase)
- TMEM47 (transmembrane protein 47)
